Silenced gene: AKAP10
Species: Homo sapiens
Database: CM4AI KOLF21J CRISPRi Gene Perturbation Atlas, Harmonizome

Up-regulated genes (210):
COMMD4, NAPSA, C10orf67, TSHZ1, TMEM119, GABRA6, SERPIND1, TMEM158, CLPSL1, ALDH3B1, WDR38, CHMP3, CMTM5, SYDE1, ACD, CD52, CSMD3, HUS1B, PTPRJ, PHOX2A, PON1, SLCO2B1, MUSK, PFN4, RAB24,
EEF1B2, KLHDC8A, SLCO1C1, RAET1E, GUCY2D, KCNH6, ITIH6, CDHR5, PIP5KL1, BMP8B, ANKFN1, GLO1, VPREB3, TPPP2, PLCH2, MST1R, DNAH8, PDILT, OR51M1, PRAMEF20, CCDC152, EPHB3, RRM2B, ADGRD1, CCDC121,
CLCNKA, C19orf67, MMP24, TENT5C, ANKRD7, CFAP99, SERPINF2, ZNF804B, EPO, CPLX3, WNK4, HPF1, BRDT, AGTR1, FAM240A, OSR1, B3GNT3, TNFRSF18, CFAP206, POPDC2, NBPF10, OR5V1, KL, EMG1, AP2M1,
MAGED4, MGARP, HRH1, SLC5A3, HRG, STK16, NLRP14, SIX1, FAM177B, DBNL, HCRT, SPMIP3, GIPR, NRROS, ELMO3, IFNK, H2BW2, CERS6, CELF6, H3C1, USP29, DEFB134, GOLGA8O, CAPN6, TLE6,
MYPN, SSC5D, FOLR2, SH2D4B, RORC, SMIM35, C22orf23, TMUB1, MTTP, PTGDS, NPNT, UBQLNL, PRKRA, LYVE1, DNAJC1, STARD9, RIIAD1, RPL10A, TRPV6, BAIAP3, TDRD15, MRPS18B, TMIGD2, INSM1, ABCC11,
GATA3, AGO2, SCMH1, FLI1, NUDT18, NCF2, PDE7B, CCN3, SEC61A1, SLC22A24, CD70, C17orf113, PROZ, CXorf58, COX8C, ALPK1, GDF6, LRRK1, LINGO3, MFSD12, SAMD5, FOXN4, TAL2, RGS11, CD300A,
ADAMTS18, EPHA5, PIGZ, TAT, RUNDC3A, NPAP1, GPC1, TIMD4, SPATA9, RPL27A, PDK4, STOML1, GRP, SPACA5, TTC36, ADAP1, PTPMT1, F11, CHLSN, KLK15, MR1, HSD3B7, ELAVL4, FNDC11, H2BC10,
PGAM2, ARGFX, TMC8, HBA2, ROM1, PTH, FOXRED2, MYOCOS, PDC, PARVG, NETO1, NACC2, CYP26A1, C3orf22, BIN2, BPIFC, CSF2RA, MYOZ2, SMYD1, CRIPT, MBD4, APLN, CBLN3, SNORC, SYMPK,
HPS1, ZNF771, STEEP1, SLC39A5, TMEM160, USP10, PRSS41, SLC6A13, NPFFR1, LIN9
